# pirenperone-2455

Organism: Homo sapiens
Source: Harmonizome dataset CMAP Signatures of Differentially Expressed Genes for Small Molecules
Set type: small molecule perturbation
Association: gene-small molecule associations by differential expression of gene following small molecule perturbation
Measurement: gene expression by microarray

Increased expression (100):
ZNF24, SYK, SENP7, GK, LPIN1, PAFAH1B1, SMTN, LTBP2, SORBS3, MKRN3, PLCE1, ACTR5, SPTLC3, SYCP2, KLRF1, JPT2, MS4A2, CASP2, HRH4, ACTN2, CATSPERZ, CHM, TRD, RNF126P1, GPR132,
PAIP2B, SV2C, TTLL4, KHSRP, RAB13, PIGC, DDX51, GNAQ, STK3, RUNX1, EML2, CPE, BMP7, FN1, RAB6A, TGFBR2, CFLAR, TRIM62, PLK4, MFAP3, TMPRSS6, LTB4R, FCN2, CLEC3B, CASS4,
GPM6B, GRK5, RBFOX2, TLR6, SIGLEC7, MCAM, TRIM23, SQSTM1, RPGRIP1L, PTK2B, CTRL, INCENP, MYL11, ALG12, ABCA2, FLOT1, KAT8, TRIM25, APAF1, MAOA, STAT5B, ZBTB6, RPL10L, BTN2A3P, EIF1,
NCLN, S100A11, IGHM, MCL1, HUS1, CCDC85B, KRT24, GART, KCNJ5, GIGYF2, SP1, FOSL2, PMEL, OTUB1, KDM5C, GEMIN7, B9D1, HERC4, NEK9, KDELR3, FBXO31, PICK1, CTBP2, BBS9, SMAD3

Decreased expression (100):
ADGRE1 ADTRP BICRA BPHL BPI C22orf46P CD3D CD79A CD82 CES3 CHST7 CHST8 CLCN6 CLEC4E CLIP2 CNP CRISPLD2 DGKG DNM3 DOCK4 EEIG1 ENO2 EPHA4 EPHB6 ERCC6
ERN2 EXOSC1 FBP1 FGGY G6PD GABRA2 GJA8 GLCE GNRH1 GPR65 GRIP2 H1-4 H2AC13 HAAO HAMP HDAC7 HOPX HROB HS1BP3 IFT70A IL2 IL3RA KLHL26 LNPEP LOC257152
LRRC42 LY6D LZTS3 MAP3K1 MAPK10 MEFV MEGF8 MYH15 NACA2 NIPAL2 NPFFR1 OLR1 OR7E47P PCBP4 PDGFD PER3 PGGHG PIM2 PLEKHA1 PTPRS QPCTL RAB3A REC8 RHBDF1 SCG5
SLC9A1 SMPD2 SNAI1 SPATA1 SPRR2B STAT5A STX11 TCN1 TFAP4 TIMP2 TMEM120B TMEM254 TTLL1 TUBA4B TUT1 VEGFC VNN1 VWA1 WDR33 WNT16 XAB2 XYLT2 ZNF219 ZNF276 ZNF324
